Organism: Homo sapiens
Source: Enrichr library LINCS L1000 Chem Pert
Set type: genes differentially expressed after treatment with a drug or compound
Resource: https://clue.io/

Up-regulated or higher (78):
- PPP3CA (protein phosphatase 3 catalytic subunit alpha)
- S100A10 (S100 calcium binding protein A10)
- CXADR (CXADR cell adhesion molecule)
- ADAMTS1 (ADAM metallopeptidase with thrombospondin type 1 motif 1)
- CXCL2 (C-X-C motif chemokine ligand 2)
- H2BC5 (H2B clustered histone 5)
- ODC1 (ornithine decarboxylase 1)
- FOS (Fos proto-oncogene, AP-1 transcription factor subunit)
- SARAF (store-operated calcium entry associated regulatory factor)
- CD24 (CD24 molecule)
- EZR (ezrin)
- EGR1 (early growth response 1)
- GJA1 (gap junction protein alpha 1)
- ATF3 (activating transcription factor 3)
- MYB (MYB proto-oncogene, transcription factor)
- CD55 (CD55 molecule (Cromer blood group))
- CXCL1 (C-X-C motif chemokine ligand 1)
- H2BC12L (H2B clustered histone 12 like)
- TUBB6 (tubulin beta 6 class V)
- RHOBTB3 (Rho related BTB domain containing 3)
- DLK1 (delta like non-canonical Notch ligand 1)
- H2BC12 (H2B clustered histone 12)
- FSTL1 (follistatin like 1)
- DUSP1 (dual specificity phosphatase 1)
- FGFR3 (fibroblast growth factor receptor 3)
- CALM1 (calmodulin 1)
- SLPI (secretory leukocyte peptidase inhibitor)
- PAPSS2 (3'-phosphoadenosine 5'-phosphosulfate synthase 2)
- ETS2 (ETS proto-oncogene 2, transcription factor)
- LPL (lipoprotein lipase)
- H2BC6 (H2B clustered histone 6)
- H1-2 (H1.2 linker histone, cluster member)
- MAP7 (microtubule associated protein 7)
- H2BC7 (H2B clustered histone 7)
- NEBL (nebulette)
- SERPINI1 (serpin family I member 1)
- KLF4 (KLF transcription factor 4)
- RGS2 (regulator of G protein signaling 2)
- TFF1 (trefoil factor 1)
- CCN1 (cellular communication network factor 1)
- H2BC21 (H2B clustered histone 21)
- PECAM1 (platelet and endothelial cell adhesion molecule 1)
- CDKN1A (cyclin dependent kinase inhibitor 1A)
- TSPAN13 (tetraspanin 13)
- JMJD6 (jumonji domain containing 6, arginine demethylase and lysine hydroxylase)
- NFIL3 (nuclear factor, interleukin 3 regulated)
- MKNK1 (MAPK interacting serine/threonine kinase 1)
- PARP8 (poly(ADP-ribose) polymerase family member 8)
- H2BC9 (H2B clustered histone 9)
- CEP57 (centrosomal protein 57)
- TMEM47 (transmembrane protein 47)
- H3C10 (H3 clustered histone 10)
- NNMT (nicotinamide N-methyltransferase)
- PHLDA2 (pleckstrin homology like domain family A member 2)
- CXCL8 (C-X-C motif chemokine ligand 8)
- CLU (clusterin)
- GSTM3 (glutathione S-transferase mu 3)
- AGR2 (anterior gradient 2, protein disulphide isomerase family member)
- HSPB8 (heat shock protein family B (small) member 8)
- IER5 (immediate early response 5)
- CLGN (calmegin)
- RGCC (regulator of cell cycle)
- ADD3 (adducin 3)
- TOB1 (transducer of ERBB2, 1)
- GMPR (guanosine monophosphate reductase)
- LCN2 (lipocalin 2)
- H2AC6 (H2A clustered histone 6)
- TGFBR3 (transforming growth factor beta receptor 3)
- CPE (carboxypeptidase E)
- TUBB2A (tubulin beta 2A class IIa)
- PMAIP1 (phorbol-12-myristate-13-acetate-induced protein 1)
- JUNB (JunB proto-oncogene, AP-1 transcription factor subunit)
- GEM (GTP binding protein overexpressed in skeletal muscle)
- H2BC4 (H2B clustered histone 4)
- TLE1 (TLE family member 1, transcriptional corepressor)
- RHOB (ras homolog family member B)
- LPIN1 (lipin 1)
- SELE (selectin E)

Down-regulated or lower (36):
- BEX4 (brain expressed X-linked 4)
- CCND2 (cyclin D2)
- CCNE2 (cyclin E2)
- CDS2 (CDP-diacylglycerol synthase 2)
- CRNKL1 (crooked neck pre-mRNA splicing factor 1)
- EFS (embryonal Fyn-associated substrate)
- EMG1 (EMG1 N1-specific pseudouridine methyltransferase)
- EXOSC4 (exosome component 4)
- FANCL (FA complementation group L)
- FAS (Fas cell surface death receptor)
- FEN1 (flap structure-specific endonuclease 1)
- FERMT1 (FERM domain containing kindlin 1)
- FXYD3 (FXYD domain containing ion transport regulator 3)
- GINS1 (GINS complex subunit 1)
- GLS (glutaminase)
- HLA-DPA1 (major histocompatibility complex, class II, DP alpha 1)
- HOXA5 (homeobox A5)
- IGFBP5 (insulin like growth factor binding protein 5)
- IL17RB (interleukin 17 receptor B)
- JADE2 (jade family PHD finger 2)
- LOC339290
- MAGEH1 (MAGE family member H1)
- MCM2 (minichromosome maintenance complex component 2)
- MCM6 (minichromosome maintenance complex component 6)
- N4BP2L2 (NEDD4 binding protein 2 like 2)
- PCLAF (PCNA clamp associated factor)
- PDE8B (phosphodiesterase 8B)
- POSTN (periostin)
- RARRES2 (retinoic acid receptor responder 2)
- RUFY3 (RUN and FYVE domain containing 3)
- SLC26A2 (solute carrier family 26 member 2)
- SLC5A3 (solute carrier family 5 member 3)
- SNRPB (small nuclear ribonucleoprotein polypeptides B and B1)
- SNRPB2 (small nuclear ribonucleoprotein polypeptide B2)
- TIMP3 (TIMP metallopeptidase inhibitor 3)
- TYMS (thymidylate synthetase)

Set: LJP006 A375 24H-BI-2536-0.12
